# CPD003 MCF7 6H-urapidil hydrochloride-10.0

Organism: Homo sapiens
Source: Enrichr library LINCS L1000 Chem Pert
Set type: genes differentially expressed after treatment with a drug or compound
Resource: https://clue.io/

Up-regulated or higher (70):
- APEH (acylaminoacyl-peptide hydrolase)
- KLHL21 (kelch like family member 21)
- AKT3 (AKT serine/threonine kinase 3)
- SERPINE1 (serpin family E member 1)
- MBNL2 (muscleblind like splicing regulator 2)
- BACE2 (beta-secretase 2)
- CPNE6 (copine 6)
- KCNJ5 (potassium inwardly rectifying channel subfamily J member 5)
- BAHD1 (bromo adjacent homology domain containing 1)
- GHITM (growth hormone inducible transmembrane protein)
- ITCH (itchy E3 ubiquitin protein ligase)
- CGREF1 (cell growth regulator with EF-hand domain 1)
- EPAS1 (endothelial PAS domain protein 1)
- MYL9 (myosin light chain 9)
- RPL3 (ribosomal protein L3)
- USP14 (ubiquitin specific peptidase 14)
- HLA-DRA (major histocompatibility complex, class II, DR alpha)
- MAP4K5 (mitogen-activated protein kinase kinase kinase kinase 5)
- GHRHR (growth hormone releasing hormone receptor)
- MAPKAPK5 (MAPK activated protein kinase 5)
- PREPL (prolyl endopeptidase like)
- IARS2 (isoleucyl-tRNA synthetase 2, mitochondrial)
- PIN1 (peptidylprolyl cis/trans isomerase, NIMA-interacting 1)
- BCAT2 (branched chain amino acid transaminase 2)
- NEDD4L (NEDD4 like E3 ubiquitin protein ligase)
- OPLAH (5-oxoprolinase, ATP-hydrolysing)
- A1CF (APOBEC1 complementation factor)
- TM9SF2 (transmembrane 9 superfamily member 2)
- RASGRF1 (Ras protein specific guanine nucleotide releasing factor 1)
- APOD (apolipoprotein D)
- AMPH (amphiphysin)
- CACNA1I (calcium voltage-gated channel subunit alpha1 I)
- BMP7 (bone morphogenetic protein 7)
- DENR (density regulated re-initiation and release factor)
- ARHGAP26 (Rho GTPase activating protein 26)
- CEP97 (centrosomal protein 97)
- BNC2 (basonuclin zinc finger protein 2)
- ASH1L (ASH1 like histone lysine methyltransferase)
- RAB27A (RAB27A, member RAS oncogene family)
- IFNA2 (interferon alpha 2)
- AOX1 (aldehyde oxidase 1)
- BTK (Bruton tyrosine kinase)
- LINC00574 (long independently transcribed non-coding RNA 574)
- PSMA2 (proteasome 20S subunit alpha 2)
- INPP5K (inositol polyphosphate-5-phosphatase K)
- JADE2 (jade family PHD finger 2)
- IGHM (immunoglobulin heavy constant mu)
- IGF2R (insulin like growth factor 2 receptor)
- APOC4 (apolipoprotein C4)
- CASP10 (caspase 10)
- MYOZ1 (myozenin 1)
- ADGRB1 (adhesion G protein-coupled receptor B1)
- FAM50A (family with sequence similarity 50 member A)
- CLPP (caseinolytic mitochondrial matrix peptidase proteolytic subunit)
- ACSBG1 (acyl-CoA synthetase bubblegum family member 1)
- B4GALT4 (beta-1,4-galactosyltransferase 4)
- CXCR4 (C-X-C motif chemokine receptor 4)
- C2orf68 (chromosome 2 open reading frame 68)
- DUSP1 (dual specificity phosphatase 1)
- NALF2 (NALCN channel auxiliary factor 2)
- ATP9A (ATPase phospholipid transporting 9A)
- ALDH4A1 (aldehyde dehydrogenase 4 family member A1)
- ASGR2 (asialoglycoprotein receptor 2)
- CREB1 (cAMP responsive element binding protein 1)
- ESRRA (estrogen related receptor alpha)
- EDEM1 (ER degradation enhancing alpha-mannosidase like protein 1)
- MIIP (migration and invasion inhibitory protein)
- FMO2 (flavin containing dimethylaniline monoxygenase 2)
- DNAH3 (dynein axonemal heavy chain 3)
- AP3S2 (adaptor related protein complex 3 subunit sigma 2)

Down-regulated or lower (80):
- ACLY (ATP citrate lyase)
- ADCYAP1 (adenylate cyclase activating polypeptide 1)
- ANP32A (acidic nuclear phosphoprotein 32 family member A)
- ARHGAP26 (Rho GTPase activating protein 26)
- BAIAP2 (BAR/IMD domain containing adaptor protein 2)
- BICD2 (BICD cargo adaptor 2)
- CACNB2 (calcium voltage-gated channel auxiliary subunit beta 2)
- CBLL1 (Cbl proto-oncogene like 1)
- CPD (carboxypeptidase D)
- CRCT1 (cysteine rich C-terminal 1)
- CXCL2 (C-X-C motif chemokine ligand 2)
- CXCR5 (C-X-C motif chemokine receptor 5)
- CYP2R1 (cytochrome P450 family 2 subfamily R member 1)
- DNMT1 (DNA methyltransferase 1)
- DPF2 (double PHD fingers 2)
- DTNA (dystrobrevin alpha)
- DTX2 (deltex E3 ubiquitin ligase 2)
- DUSP6 (dual specificity phosphatase 6)
- ECHDC1 (ethylmalonyl-CoA decarboxylase 1)
- EDA2R (ectodysplasin A2 receptor)
- ERG28 (ergosterol biosynthesis 28 homolog)
- FOXI1 (forkhead box I1)
- GSDME (gasdermin E)
- GYG2 (glycogenin 2)
- H2BC8 (H2B clustered histone 8)
- HAVCR1 (hepatitis A virus cellular receptor 1)
- HHLA1 (HHLA1 neighbor of OC90)
- HNF4A (hepatocyte nuclear factor 4 alpha)
- HNRNPA3 (heterogeneous nuclear ribonucleoprotein A3)
- HNRNPH2 (heterogeneous nuclear ribonucleoprotein H2)
- HSPA1L (heat shock protein family A (Hsp70) member 1 like)
- ICAM2 (intercellular adhesion molecule 2)
- IFNGR1 (interferon gamma receptor 1)
- IFT81 (intraflagellar transport 81)
- IL16 (interleukin 16)
- IL6ST (interleukin 6 cytokine family signal transducer)
- INPP5D (inositol polyphosphate-5-phosphatase D)
- INTS9 (integrator complex subunit 9)
- JMJD7 (jumonji domain containing 7)
- KIF22 (kinesin family member 22)
- KPNB1 (karyopherin subunit beta 1)
- LMF2 (lipase maturation factor 2)
- LMX1B (LIM homeobox transcription factor 1 beta)
- MAPK1IP1L (mitogen-activated protein kinase 1 interacting protein 1 like)
- MBNL1 (muscleblind like splicing regulator 1)
- MLNR (motilin receptor)
- MPP3 (MAGUK p55 scaffold protein 3)
- MVB12B (multivesicular body subunit 12B)
- NISCH (nischarin)
- NPEPL1 (aminopeptidase like 1)
- NR0B1 (nuclear receptor subfamily 0 group B member 1)
- NR0B2 (nuclear receptor subfamily 0 group B member 2)
- NTRK2 (neurotrophic receptor tyrosine kinase 2)
- NUDT7 (nudix hydrolase 7)
- PCLAF (PCNA clamp associated factor)
- PCMT1 (protein-L-isoaspartate (D-aspartate) O-methyltransferase)
- PKLR (pyruvate kinase L/R)
- PLPP3 (phospholipid phosphatase 3)
- PRX (periaxin)
- PTPN21 (protein tyrosine phosphatase non-receptor type 21)
- RBMS1 (RNA binding motif single stranded interacting protein 1)
- REEP4 (receptor accessory protein 4)
- RPA1 (replication protein A1)
- RREB1 (ras responsive element binding protein 1)
- SEC63 (SEC63 protein translocation regulator)
- SERPINB13 (serpin family B member 13)
- SFRP1 (secreted frizzled related protein 1)
- SLCO5A1 (solute carrier organic anion transporter family member 5A1)
- SNX13 (sorting nexin 13)
- SOX11 (SRY-box transcription factor 11)
- SYNRG (synergin gamma)
- TAF6 (TATA-box binding protein associated factor 6)
- TBC1D1 (TBC1 domain family member 1)
- TCP11L1 (t-complex 11 like 1)
- TFAP2A (transcription factor AP-2 alpha)
- TXNRD1 (thioredoxin reductase 1)
- WNT7A (Wnt family member 7A)
- WSB2 (WD repeat and SOCS box containing 2)
- XK (X-linked Kx blood group antigen, Kell and VPS13A binding protein)
- ZWINT (ZW10 interacting kinetochore protein)
